Organism: Homo sapiens
Source: BioGRID ORCS
Library: CRISPRn (Hundley, 2021) (CRISPRn, knockout, Cas9)
Format: Pool, positive and negative selection
Genes scored: 697
Analysis: Log2 Fold Change (L2FC)
Hit criterion: Score.1 (Log2FC) <= -0.3 AND Score.2 (p-Value) <= 0.01 OR Score.1 (Log2FC) >= 0.3 AND Score.2 (p-Value) <= 0.01
Study: Hundley FV (2021), PMID 33539788

Hits (26):
- MYLIP (myosin regulatory light chain interacting protein): Log2FC -1.1
- TRIP12 (thyroid hormone receptor interactor 12): Log2FC -0.873
- CNOT4 (CCR4-NOT transcription complex subunit 4): Log2FC -0.525
- FBXO8 (F-box protein 8): Log2FC -0.52
- AMFR (autocrine motility factor receptor): Log2FC -0.472
- ZBTB10 (zinc finger and BTB domain containing 10): Log2FC -0.377
- BFAR (bifunctional apoptosis regulator): Log2FC -0.342
- MARCHF5 (membrane associated ring-CH-type finger 5): Log2FC -0.328
- RING1 (ring finger protein 1): Log2FC -0.311
- RLIM (ring finger protein, LIM domain interacting): Log2FC -0.304
- CBL (Cbl proto-oncogene): Log2FC -0.3
- USP1 (ubiquitin specific peptidase 1): Log2FC 0.302
- FBXL5 (F-box and leucine rich repeat protein 5): Log2FC 0.333
- NACC1 (nucleus accumbens associated 1): Log2FC 0.343
- USP46 (ubiquitin specific peptidase 46): Log2FC 0.354
- VPS11 (VPS11 core subunit of CORVET and HOPS complexes): Log2FC 0.367
- HERC1 (HECT and RLD domain containing E3 ubiquitin protein ligase family member 1): Log2FC 0.386
- ZBTB7A (zinc finger and BTB domain containing 7A): Log2FC 0.404
- CBLL1 (Cbl proto-oncogene like 1): Log2FC 0.469
- VPS41 (VPS41 subunit of HOPS complex): Log2FC 0.504
- TRIM28 (tripartite motif containing 28): Log2FC 0.589
- HECTD1 (HECT domain E3 ubiquitin protein ligase 1): Log2FC 0.6
- FBXW7 (F-box and WD repeat domain containing 7): Log2FC 0.618
- FBXO11 (F-box protein 11): Log2FC 0.623
- KEAP1 (kelch like ECH associated protein 1): Log2FC 0.646
- VPS18 (VPS18 core subunit of CORVET and HOPS complexes): Log2FC 0.8

Screen: Increased/decreased drug resistance in HAP-1, Pravastatin Sodium 0.8 nM
The authors screened for human ubiquitin pathway genes, including 629 E3 ubiquitin ligases and 56 deubiquitinating enzymes (DUBs), whose knockout led to increased resistance to the specified drug (positive log2fc) or increased sensitivity to the drug (negative log2fc).|Biological process: Metabolism
Cells: HAP-1 (Chronic Myelogenous Leukemia Cell Line)
Setup: Drug Exposure, 8 Days, Pravastatin Sodium 0.8 nM
Phenotype: response to chemicals
